Organism: Rattus norvegicus
Source: Enrichr library DrugMatrix
Set type: genes differentially expressed in rat or human cells and tissues after a compound
Resource: https://ntp.niehs.nih.gov/drugmatrix/

Up-regulated or higher (278):
Aadat, Abhd14b, Acaa1b, Acaa2, Acad8, Acadm, Acox1, Acp2, Acsl3, Acss2, Acy1, Adtrp, Agpat1, Agrn, Akr1b1, Aldh3a2, Anpep, Anxa1, Anxa5, Aqp4, Arap1, Arf4, Arf5, Arhgef18, Arl1,
Aspa, Atp1b3, Atp5mc2, Atp6ap2, Bmal1, C1qbp, Calm2, Calm3, Capg, Cbx6, Ccdc126, Ccng1, Cd74, Cdh1, Cela1, Chtop, Churc1, Cisd1, Clcnka, Clp1, Cnn3, Col18a1, Copa, Cops4, Cox5a,
Cp, Cpt1a, Cryab, Csrp1, Cstb, Cxcl12, Cxxc5, Cyb561, Cyb5a, Cyp2c11, Cyp2e1, Dab2ip, Decr1, Defb1, Dek, Dennd2b, Dhrs11, Dlat, Dpp4, Dsp, Dusp7, Dync1i2, Dynll1, Echdc2, Eef2,
Ehhadh, Eif2s1, Enpep, Epcam, Espn, Ethe1, Etnk1, Fam149b1, Fam91a1, Fcgrt, Fhl2, Ftcd, Fth1, Furin, Fxyd2, G3bp2, G6pc1, Gclc, Glyatl2, Gnb1, Gp2, Gpx3, Grn, Gsta2, Gstt3,
Hacl1, Hadhb, Hand1, Hipk1, Hk1, Hmga2, Hmgn3, Hnrnpk, Hp1bp3, Hpn, Ibsp, Id3, Igfbp5, Immt, Inmt, Ints14, Ip6k1, Irf2bpl, Irf7, Itm2c, Ivns1abp, Kank1, Kansl2, Khdc4, Khk,
Kiaa1191, L1cam, Lad1, Lamtor1, Ldha, Ldhal1, LOC103690178, Lrp2, Lrpap1, Macroh2a1, Maf1, Mal2, Man1c1, Man2c1, Manba, Map2k1, Map4k3, Mavs, Mfn2, Mgat3, Mgll, Mrfap1, Mrps5, Mtarc2, Myh9,
Ndrg1, Ndufa5, Ndufb10, Ndufb5, Nedd4, Nedd8, Nek7, Nherf1, Niban2, Nlgn2, Npm1, Nptxr, Nr1h4, Odc1, P4hb, Pabir1, Pah, Pbld1, Pdcd7, Pdgfa, Pgam1, Pgk1, Pias2, Pklr, Pkp4,
Plat, Plcg1, Pllp, Pnrc1, Polr2g, Ppfibp1, Ppp1cb, Ppp1r1a, Ppp1r1b, Prp2, Prpf6, Prss8, Psma5, Psme1, Ptger3, Pts, Pttg1ip, Pyroxd2, Rab11a, Rab29, Rack1, Rap1gap, Rb1, Retsat, RGD1561181,
RGD1564906, Rheb, Rmi1, Rmnd5a, Rpl10, Rpl10a, Rpl23, Rps11, Rps17, Rps19, Rps3a, Rps6, Rpsa, RT1-Da, S100a1, S100a4, Sec11a, Septin4, Sert1, Sf3b2, Sgta, Shank3, Slc12a2, Slc17a5, Slc22a18,
Slc22a2, Slc25a3, Slc27a2, Slc31a2, Slc38a2, Slc3a1, Slc45a3, Slc4a11, Slc6a18, Slco4a1, Sltm, Smad5, Smim7, Smpd1, Snn, Snw1, Snx3, Sostdc1, Spcs3, Spp1, Sptbn1, Src, Srsf11, Stt3b, Sypl1,
Tacstd2, Taldo1, Tatdn2, Tceal9, Tfam, Thnsl2, Tmed2, Tmem256, Tmem50b, Tmpo, Tns1, Tpcn1, Tpd52l1, Tpt1, Trim35, Tsc22d1, Tspan3, Txnip, Ube2b, Urod, Vdac2, Vps25, Wbp2, Wdr13, Wsb2,
Xylb, Ypel3, Zfp36l1

Down-regulated or lower (322):
Abhd14a, Abhd17c, Acsm2, Acta2, Adam15, Add3, Adh1c, Adipor2, Auh, Agxt2, Aifm1, Ak2, Ak4, Akr1a1, Akr7a3, Alad, Aldh6a1, Anapc11, Ankrd37, Anp32a, Apcs, Apoe, Aqp7, Araf, Arl2bp,
Arl5a, Arpc1a, Atp1b1, Atp5f1a, Atp5f1c, Atp5f1d, Atp5mc1, Atp5mc3, Atp5mf, Atp5po, Atp6v0e2, Atp6v1c1, Atp6v1f, Babam1, Banf1, Baz1b, Bckdhb, Bdh2, Bgn, Bkgd, Bloc1s2, Bri3, Bsg, C13h1orf115, C18h18orf32,
C5h1orf50, Ca2, Calb1, Calml4, Ccn2, Ccnt2, Cdc50a, Ces1c, Chd1l, Chpt1, Clk3, Cltc, Cltrn, Clybl, Cmbl, Col2a1, Col6a3, Coprs, Cops6, Cotl1, Cox14, Cox18, Cox19, Cox7a2l, Cpd,
Crtap, Crym, Cryz, Cth, Ctsd, Ctsh, Ctsl, Cxcl16, Cycs, Cyp4a8, Cyp51, Dao, Dcxr, Ddx24, Ddx6, Degs1, Depp1, Dgat1, Dnaaf9, Dnlz, Dnpep, Dpys, Dstn, Dynll2, Echs1,
Eci3, Ehd1, Eif3a, Eif4e2, Emc3, Ephx1, Eps8, Esd, Etf1, Etfb, Faap24, Fads1, Fah, Fahd2a, Fbln5, Fbp1, Fbxw5, Fcf1, Fh, Fhl1, Flna, Fmo3, Folr1, Fuom, Fyttd1,
Galm, Gars1, Gatm, Gbe1, Gclm, Gdi2, Ggh, Glod5, Glul, Grhpr, Grpel1, Gspt1, Gsta3, Gstp1, Hddc3, Hibadh, Hipk2, Hmgn1, Hprt1, Hsbp1, Hspa8, Hspe1, Hypk, Idh3g, Ift38,
Igfbp3, Ipmk, Itpa, Kcna2, Kctd6, Klf9, Kmt5a, Krt7, Lactb2, Lamp1, Lamp2, Lhpp, LOC690109, Ltv1, Lypla1, Mcrip2, Me1, Mgat4b, Mob1a, Mpc1, Mpp1, Mpst, Mrpl16, Mrpl27, Mrpl28,
Mrpl41, Mrpl42, Mrpl53, Mrps12, Mrps23, Mrps35, Mrps7, Msmo1, Msrb1, Mtch2, Ndel1, Ndufa10l1, Ndufa3, Ndufb7, Ndufb8, Ndufs2, Nfib, Nit2, Nme2, Nr2f6, Nrep, Nudt16l1, Oxa1l, Oxsr1, Pacc1,
Palm2akap2, Park7, Pcbp1, Pcca, Pccb, Pck1, Pcolce, Pdrg1, Pecr, Pef1, Pfdn5, Pgghg, Pgrmc1, Phb2, Picalm, Pkig, Plac8, Plau, Plekhb2, Plpbp, Plpp3, Pon2, Pop5, Ppp1ca, Ppp1r18,
Prdx1, Prlr, Prodh2, Prph, Prxl2b, Psat1, Psma2, Psmb7, Psmd4, Psph, PTHR1, Pxmp4, Rarres2, Rbm8a, Rbp1, RGD1563521, RGD1565157, RGD1565889, Rhoc, Rida, Rin2, Rnf181, Rnls, Rpl12, Rpl29,
Rpl32, Rpl6, Rps20, Rps8, Rrp7a, Samm50, Sccpdh, Sdf4, Sdhb, Sec23b, Selenbp1, Selenof, Selenop, Sephs2, Septin2, Serbp1, Serf2, Setd3, Sfrp2, Slc22a12, Slc25a30, Slc2a5, Slc38a3, Slc39a8, Slc3a2,
Slc40a1, Slc4a4, Slc6a8, Sod1, Sparc, Spp2, Stard7, Stmn1, Stmp1, Sult1c2a, Tacr1, Tbca, Tgm2, Timm13, Tln2, Tmbim6, Tmem150a, Tmem183a, Tmem205, Tmem252, Tmlhe, Tnc, Tnfsf12, Tnfsf13, Tpm2,
Trappc1, Tsen34, Tst, Tuba1b, Tubb4b, Txn1, Ubqln1, UGT1A6, Umod, Upb1, Uqcrc2, Uqcrh, Urm1, Vim, Vmp1, Vps29, Wars1, Wdfy1, Wdr1, Wdr18, Zfand6, Zfp354a

Gene set: Amiodarone-147 mg/kg in CMC-Rat-Kidney-1d
